Organism: Homo sapiens
Source: Enrichr library LINCS L1000 Chem Pert
Set type: genes differentially expressed after treatment with a drug or compound
Resource: https://clue.io/

Up-regulated or higher (156):
ABCC3 ABCF2 ABI2 ACO2 ACOX3 ADAM17 ADCYAP1 ADGRE5 ADH5 AK2 AKR1C2 AKR7A2 AKT1 ALMS1 ALPG ANKRA2 ANXA2P1 AOX1 APBA1 APOE APPBP2 ARHGAP11A ARHGAP19 ARHGAP22 ARHGAP33
ARID1A ARID4B ASCL1 ATN1 ATP2B1 ATP5MJ ATP6V0A1 ATP6V0A2 ATP6V0E1 ATXN2L BAP1 BAX C2CD2L CACNA1F CALU CAPRIN1 CARD10 CCDC144A CCNA2 CDKN2D CEP68 CEP72 CEP85 CFH CLEC4A
CLEC7A CLN8 CLU CNOT6 CNPPD1 COCH COMT COPS8 CORO1A COX5A CPNE6 CRH CRKL CS CSAD CTAGE11P CXCR6 CYP1A2 DBP DDX52 DHRS12 DICER1 DKK3 DPF2 DPM2
DPT DST DTNA EAF2 ECH1 EIF5A EMC8 ENSA EPHA3 EPM2A ESD ETV2 FBXL12 FBXO24 FSHB GALR2 GCAT GFAP GHR GNAI3 GOLGA1 GOLGA2 GPRASP3 H2BC8 HAVCR1
HAX1 HBB HCG4B HIC2 HIGD1B HIGD2A HMGXB4 HOXB8 ICAM3 IDH2 IDUA IGF1R IKBKB IKBKE IL16 IQGAP1 ITGAE ITGB1BP2 KAT2B KAT8 KRT10 L1CAM LIG3 LIMCH1 LMF2
LOX MIA2 MIF NABP2 NOP14-AS1 NOTCH1 NOX4 NSUN7 OGFRL1 PECR PKLR PKP3 PLS1 PMM2 PPIG PPIL2 PPP2R5B PPP6R1 PRKCI PRPH PRR14 PTK2B RABL6 RBM6 RNF19A
TDRD3 TM9SF2 ULK2 VWA7 ZC3H7B ZWILCH

Down-regulated or lower (103):
IFNA2, ARL1, CABIN1, SMYD3, ELK4, ARAP2, GFRA4, GPR161, ADAM3A, ATP6V1D, ZMYM2, RFX5, RPS6, APC2, C2CD2, CAPN2, GNPAT, USP14, MYL9, TIMM17B, HNRNPC, CD3G, DUSP3, TGFBR2, DAXX,
ASGR1, LAGE3, GUCY1A2, FGFR2, OXCT1, LSR, ANKRD27, BBS7, ATRX, ZNF10, ATP2A3, SHLD2, B3GALT1, CEP135, CENPN, EVA1B, ARHGEF40, ASB1, FOLH1, ASNS, TOX4, ATOX1, AKAP13, EIF4G1, ELAVL1,
COA1, FKBP4, IGHM, TUBB6, GABRQ, ARL6IP4, ASAH1, GUCA2B, GABRG2, DPP6, ASMT, ACTN4, DEGS1, ABHD17A, APPBP2, FER1L4, PLOD3, STAT5B, AANAT, DSP, AMD1, AASDHPPT, CCHCR1, HROB, JMJD6,
CD47, CAPZB, BRD4, TRAPPC6A, FBRS, AMH, GPX7, EFCAB14, MNAT1, CHD3, GNPDA1, IKBKE, TNIP1, CXCL2, ACTR5, ASGR2, APAF1, SHB, NUDT21, BRCA2, ANKRD12, ANXA5, GFI1B, ADAM5, EED,
MRPL19, ATG2B, CDH18

Gene set: CPC014 MCF7 24H-s1053-10.0
